NEUROD1 KO MOUSE GSE35396 CREEDSID GENE 3092 DOWN
Mus musculus (genes given as human orthologs), ChEA3 benchmark signatures

Content: genes that go down after a single transcription factor is knocked out, knocked down or overexpressed (GEO study)

Genes (222):
AASDH, ABCA4, ABHD14A, ACADVL, ADCY6, AGPAT3, AIPL1, ANKRD33, ANKRD33B, APPL2, ARFGEF1, ARG2, ARL3, ARR3, ATP11B, ATP5MK, B4GALT1, BBS5, BFSP1, BRD9, CABP4, CACNA1F, CC2D2A, CCDC107, CCDC126,
CCDC136, CCDC24, CCNL1, CCNL2, CD24, CDC42EP3, CDHR1, CDR2, CELSR3, CEP20, CETN2, CIAO2A, CLK1, CNGA1, COPS9, CPLX4, CPT1A, CRX, CRYAA, CRYAB, CRYBA1, CRYBA2, CRYBA4, CRYBB1, CRYBB2,
CRYBB3, CRYGB, CRYGD, CRYGS, DALRD3, DDX1, DLEU7, DTX3, EBPL, EHBP1, EIF3E, ELOVL2, ELOVL4, EML3, EPS8, ESRRB, FAIM, FAM120AOS, FAM161A, FAM3C, FANCG, FBXL5, FHIP2B, FLAD1, FRMPD1,
FYCO1, GLMN, GNAT2, GNB1, GNGT1, GNL3, GRINA, GRTP1, GUCA1A, GUCA1B, GUCD1, GZMM, H1-2, HILPDA, HK2, HNRNPA2B1, HNRNPH1, HNRNPH3, HPS3, HSBP1L1, IMPDH1, IP6K2, ITFG2, IVNS1ABP, KCNE2,
KCNJ14, KDM4C, KLHL18, KPNA2, KXD1, LDHA, LENG8, LHFPL6, LIM2, MAPRE3, MAT2A, MBD6, MEF2C, METTL3, MFF, MIP, MIRLET7D, MMD2, MPP4, MRFAP1, MYLK, NADK2, NAE1, NAP1L1, NAP1L5,
NDUFV3, NEUROD1, NLK, NRL, NXNL2, OAZ1, OPN1MW, OSGEP, PANK4, PCBP2, PDC, PDE6B, PDE6G, PDE6H, PKM, PLK5, PNPLA3, PRKD1, PROM1, PRPH2, RABGEF1, RBM7, RBP3, REEP6, RGR,
RGS9BP, RHO, RHOT1, RMDN3, RNF207, ROM1, RP1, RP1L1, RPGR, RPGRIP1, RPL10A, RPL26, RPL31, RPL34, RPL9, RPS12, RPS13, RPS15, RPS21, SAXO6, SENP3, SERINC4, SGK1, SH2D1A, SHISA2,
SLC16A6, SLC17A7, SLC1A7, SLC25A33, SLCO4A1, SNAP25, SNHG6, SNHG8, SPATA1, SPTSSA, SREK1, SRSF6, ST6GALNAC2, STARD7, SUMO1, TAF5, TBC1D8, TDG, TEX30, TIAL1, TLCD3B, TMA7, TMEM106C, TMLHE, TNFAIP3,
TOB2, TRAFD1, TTC8, TULP1, UAP1, UCKL1, UNC119, UPF3B, UQCC3, UQCRH, USP33, USP6NL, VBP1, WDR17, WDR31, WDR75, YBX3, ZBTB18, ZDHHC16, ZFC3H1, ZRANB2, ZSCAN26
